Set: CPC019 MCF7 24H-BRD-K53610452-10.0
Species: Homo sapiens
Database: Enrichr library LINCS L1000 Chem Pert
Set type: genes differentially expressed after treatment with a drug or compound
Resource: https://clue.io/

Up-regulated or higher (70):
PCBD1, WWOX, GAPDH, L1CAM, ZNF443, OXCT1, TBC1D1, COPS8, NUP98, APOE, OR3A3, DHRS2, EI24, INVS, CUL4B, ENSA, ZWILCH, COMMD8, CR2, NQO2, KNG1, CDK17, ADGRE5, GNAT1, GRM5,
ISG20, CEP104, MTCL2, SMYD3, OGFOD1, ADA, ADH5, LAMB4, PPP1R3A, BCL7C, CNOT6, LIG3, PTK2B, SLC26A1, CCND2, CEP68, CHD8, CDH6, AAK1, ATP2B3, TMT1A, ZSWIM1, ZNF821, CYP2W1, RAB11A,
BIRC3, PNP, OPRM1, LMO4, ABCC5, BCR, KDM4C, EDEM3, UBQLN2, CDC20, CAMK2B, AASS, ATP1B2, BRD3OS, PPP1CA, CLU, HTR5A, MIA2, IVD, ITGB2

Down-regulated or lower (46):
BSPRY, UBE2L6, TM9SF3, CALD1, ATXN7L1, CDK14, EIF4EBP1, LAGE3, TOPBP1, RFX5, CALCRL, ANXA3, CROCCP2, KIF14, FOLH1, FMO2, ASMT, ACTB, AUH, ZNF586, CES3, MYL9, TMEM267, CCDC15, CDK11A,
DUSP3, COMMD4, CHRNA4, AGL, BNC2, LSR, EHD1, CAPNS1, CLDN11, BCAR3, DHX9, BMP2, ALDOC, ETAA1, CDKN1A, GBE1, CD3G, PAFAH1B3, CNOT4, ERBB2, IQGAP1
